Organism: Homo sapiens
Source: Enrichr library LINCS L1000 Chem Pert
Set type: genes differentially expressed after treatment with a drug or compound
Resource: https://clue.io/

Up-regulated or higher (26):
- NFKBIE (NFKB inhibitor epsilon)
- DDX19A (DEAD-box helicase 19A)
- BDH2 (3-hydroxybutyrate dehydrogenase 2)
- APEH (acylaminoacyl-peptide hydrolase)
- LONP2 (lon peptidase 2, peroxisomal)
- DPT (dermatopontin)
- MELK (maternal embryonic leucine zipper kinase)
- DICER1 (dicer 1, ribonuclease III)
- LCN2 (lipocalin 2)
- CAPRIN1 (cell cycle associated protein 1)
- AP1S1 (adaptor related protein complex 1 subunit sigma 1)
- JMJD7 (jumonji domain containing 7)
- ALDH18A1 (aldehyde dehydrogenase 18 family member A1)
- HSP90B1 (heat shock protein 90 beta family member 1)
- SYNGR3 (synaptogyrin 3)
- CA14 (carbonic anhydrase 14)
- ZNF586 (zinc finger protein 586)
- FAM234B (family with sequence similarity 234 member B)
- PTK2B (protein tyrosine kinase 2 beta)
- RAB27A (RAB27A, member RAS oncogene family)
- CAPNS1 (calpain small subunit 1)
- NRIP3 (nuclear receptor interacting protein 3)
- COX7B (cytochrome c oxidase subunit 7B)
- BSPRY (B-box and SPRY domain containing)
- HSPH1 (heat shock protein family H (Hsp110) member 1)
- APOF (apolipoprotein F)

Down-regulated or lower (43):
- ADAM17 (ADAM metallopeptidase domain 17)
- ADCY9 (adenylate cyclase 9)
- AGPAT1 (1-acylglycerol-3-phosphate O-acyltransferase 1)
- AKIRIN2-AS1
- AKR1A1 (aldo-keto reductase family 1 member A1)
- ANAPC5 (anaphase promoting complex subunit 5)
- ARHGDIA (Rho GDP dissociation inhibitor alpha)
- ASGR2 (asialoglycoprotein receptor 2)
- ATG9A (autophagy related 9A)
- BAIAP2 (BAR/IMD domain containing adaptor protein 2)
- BLNK (B cell linker)
- BRD3OS (BRD3 opposite strand)
- C2orf72 (chromosome 2 open reading frame 72)
- CCHCR1 (coiled-coil alpha-helical rod protein 1)
- CD247 (CD247 molecule)
- CEP83 (centrosomal protein 83)
- CNPPD1 (cyclin Pas1/PHO80 domain containing 1)
- COPE (coat protein complex I subunit epsilon)
- CREB3L1 (cAMP responsive element binding protein 3 like 1)
- DCAF6 (DDB1 and CUL4 associated factor 6)
- DDX28 (DEAD-box helicase 28)
- DHRS9 (dehydrogenase/reductase 9)
- DICER1 (dicer 1, ribonuclease III)
- EPRS1 (glutamyl-prolyl-tRNA synthetase 1)
- ETF1 (eukaryotic translation termination factor 1)
- FAM222B (family with sequence similarity 222 member B)
- FEZ2 (fasciculation and elongation protein zeta 2)
- FTSJ1 (FtsJ RNA 2'-O-methyltransferase 1)
- GYPA (glycophorin A (MNS blood group))
- HESX1 (HESX homeobox 1)
- ING1 (inhibitor of growth family member 1)
- IQCH (IQ motif containing H)
- LEPR (leptin receptor)
- NOP14-AS1 (NOP14 antisense RNA 1)
- NTRK2 (neurotrophic receptor tyrosine kinase 2)
- PPID (peptidylprolyl isomerase D)
- PTPN13 (protein tyrosine phosphatase non-receptor type 13)
- SLCO5A1 (solute carrier organic anion transporter family member 5A1)
- TBC1D31 (TBC1 domain family member 31)
- TM4SF1 (transmembrane 4 L six family member 1)
- ZSCAN18 (zinc finger and SCAN domain containing 18)
- ZSCAN2 (zinc finger and SCAN domain containing 2)
- ZSCAN5A (zinc finger and SCAN domain containing 5A)

Set: CPC004 VCAP 6H-ch 55-10.0
